Organism: Homo sapiens
Source: Enrichr library Sciplex Drug Perturbation Signatures 2025
Set type: genes differentially expressed after treatment with a drug or compound
Resource: https://jaspar.elixir.no/

Up-regulated or higher (500):
ABCB7, ABCC2, ABHD3, ABTB3, ACBD3, ACIN1, ACTG1, ADAM10, ADAM15, ADAM17, ADAM9, ADRA1B, AEBP2, AGPS, AKAP10, AKAP13, AKIRIN1, AKR1B10, AKR1C1, AKR1C2, AKR1C3, ALDH1A1, ALDH3A1, ANAPC10, ANKRD11,
ANKRD33B, ANXA1, ANXA2, AOPEP, AP1G1, AP2S1, AP3B1, APRT, ARB2A, ARF1, ARHGAP11B, ARL4C, ASPH, ASPM, ASXL2, ATP2A2, ATRAID, AUP1, AURKA, B4GALT5, BASP1, BAZ1B, BBS4, BCAP31, BIRC5,
BLTP2, BMS1, BRCA1, BRCC3, BZW2, CALM1, CC2D2A, CCDC32, CCDC6, CCDC88A, CCND3, CCNI, CCNJL, CCT3, CD81, CDC123, CDC6, CEACAM6, CENPE, CENPF, CENPK, CENPM, CENPP, CEP128, CEP350,
CHCHD2, CHD1, CHD4, CKAP5, CLCN3, CLEC16A, CLN6, CLNS1A, CLOCK, CLTC, CMIP, CNST, COL4A5, COL5A2, COPS2, CORO1B, CORO1C, COX5B, COX8A, CPNE4, CTSZ, CUEDC1, CUL4B, CXXC1, CYP4F3,
DCAF6, DCAKD, DDB1, DDB2, DDX46, DEAF1, DEK, DENND5B, DHRS7B, DHX32, DIAPH1, DIAPH3, DIDO1, DIS3L, DLG1, DLG5, DNAH14, DNMT1, DPYSL2, DSPP, DST, DSTN, DSTYK, DYNLL1, ECT2,
EDN1, EEFSEC, EEPD1, EFNA5, EFTUD2, EIF4B, EIF4G1, EIF5AL1, ELOVL6, ENO1, ENTPD4, EP400, EREG, ESF1, ETFA, EXOSC1, EXT2, EZR, FBXO21, FBXO42, FBXW11, FBXW2, FGFR1, FITM2, FKBP3,
FLII, FLNA, FLNB, FMNL2, FOXM1, G6PC3, GAPDH, GCLC, GIGYF2, GLYR1, GNAS, GOLT1A, GPAA1, GPAT3, GPS1, GPX2, GRIN2B, GRSF1, GSR, GTF2IRD1, GTF3C3, H1-10, HAT1, HAUS1, HAUS5,
HEATR1, HELLS, HJURP, HLA-E, HMGA1, HMGXB3, HMMR, HMOX2, HNRNPA1, HNRNPA2B1, HNRNPAB, HSDL2, HSP90AA1, HSP90AB1, HSPA5, IGF2BP1, IL18, ILF2, INO80E, INTS6, INVS, IPO5, KANSL1, KAT6A, KDELR1,
KIF20B, KIF2A, KNTC1, KPNA1, KPNB1, KRR1, KRT18, KRT7, KRT8, KRT81, LAMP1, LAMP2, LARP1, LATS2, LITAF, LMNA, LOC112694756, LRIG3, LRP1B, LRRC59, LYPLA1, MALT1, MAML2, MAML3, MAP1B,
MAP2K2, MAP4K3, MARCHF6, MARK3, MAVS, MCM4, MCM6, MED12, MED14, MED27, MGST3, MISP, MKI67, MKNK1, MLKL, MMADHC, MRPS5, MRTFB, MSN, MTDH, MTUS1, MYO1E, MYO9B, MYOF, N4BP2,
NAA20, NAA35, NAA50, NAMPT, NAP1L1, NCAPD2, NCKAP1, NCOA1, NCOA3, NCOR1, NDC1, NDUFS1, NEO1, NFIB, NKAIN3, NOL10, NOTCH3, NPRL3, NR2F6, NR3C1, NRCAM, NRG1, NRIP1, NRP2, NT5C3A,
NUMBL, NUP214, NUP35, NUP62CL, OPA3, OSBP, PACS1, PAFAH1B3, PAICS, PAPOLA, PARG, PARP2, PCDH9, PCM1, PCNX1, PCNX4, PDE6D, PDE7A, PEG10, PERP, PFKP, PFN1, PHB2, PHF14, PHGDH,
PHIP, PIGN, PIGO, PKM, PLD5, PLEKHA5, PLIN4, PMEPA1, POLA1, POLA2, POLR1A, POLR1B, POLR2A, POLR2L, POMT2, PPIA, PPM1G, PPP1R12A, PRDX4, PRELID2, PRKD3, PRMT1, PRP4K, PRPF40A, PSMD1,
PSMD14, PSMD8, PTPN13, PTPRJ, PUDP, QSER1, RAB11FIP1, RAB33B, RAB3GAP1, RAD23A, RAD23B, RALGPS2, RBBP6, RBM3, RBM33, RBMX, RND3, RNF10, RNF216, RNGTT, RPH3AL, RPL10A, RPL12, RPL15, RPL19,
RPL23, RPL27, RPL35, RPL8, RPL9, RPLP0, RPS12, RPS15, RPS17, RPS20, RPS23, RPS27, RPS27A, RPS29, RPS6KC1, RPS7, RPS9, RPTOR, RRP7A, RSL1D1, RTN3, RTN4, RUFY2, RUNX1, RYK,
S100A10, S100A11, SACS, SBNO1, SCAMP3, SCGB2B2, SCRN1, SEC11A, SEC23IP, SEC31A, SEMA3A, SEMA3C, SERGEF, SERP1, SFMBT2, SFTPA2, SH3D19, SHC1, SHTN1, SLC12A2, SLC1A5, SLC25A37, SLC38A1, SLC38A6, SLC3A2,
SLC41A2, SLC7A11, SLC7A5, SMARCA2, SMARCC1, SMC3, SMC4, SMCHD1, SMIM14, SNRNP40, SNRNP70, SPTBN1, SSH2, SSRP1, STIM1, STMN1, STRBP, SUMO2, SYNGR2, SYNRG, SYT1, TAC4, TACC1, TAGLN2, TBC1D14,
TBC1D5, TBX3, TCF7L2, TEAD1, TELO2, TFAP2A, TGIF1, THRAP3, TJP3, TK1, TKT, TM9SF3, TMBIM6, TMED10, TMEM120B, TMEM131, TMEM245, TMEM248, TMEM33, TMPO, TNRC18, TOB2, TOMM20, TOP2A, TPM3,
TPX2, TRAP1, TRAPPC8, TSTD1, TTC19, TUBA1B, TUBB, TUBD1, TUFM, TULP4, TUSC3, TWIST2, TYW1, U2SURP, UBE2D3, UBE2G1, UBE2G2, UBE2K, UBE2O, UBXN4, UPF2, UPK1B, UQCRC1, USP32, USP34,
USP37, USP9X, VGLL4, VIM, VMP1, VOPP1, VPS51, WDHD1, WNK1, XPO1, XPO4, YLPM1, YTHDF3, YWHAB, ZC3H15, ZFR, ZKSCAN5, ZMYND8, ZNF217, ZNF280C, ZNF43, ZNF714, ZNFX1, ZNHIT1, ZSWIM6

Down-regulated or lower (500):
YWHAQ DOCK8 TADA2A TM4SF20 PTPN12 CCT5 UBE2Z TP53 AMBRA1 RND1 CDC27 RPL32 LMAN1 GNAQ CTPS2 ST6GAL2 JUP TASP1 RNF115 PRDM2 NR4A1 FGB DESI2 MDM2 SHANK2
SMAD3 JAK1 HUWE1 SLC4A7 STXBP4 LPGAT1 PDLIM5 AXL ATF6 UBE4B PBX1 HMGCS1 RBBP8 KANSL2 BMPR1A ATOSA CD59 PRKAA1 NEK9 MLLT3 RAB1A CLIP2 ANKIB1 NEDD4 CLINT1
OGA ARHGAP26 SFT2D2 MEGF9 RPRD2 GNPDA1 PDE3A MAPK6 STK24 TCF25 RHPN2 CYP24A1 ROBO1 PSMC6 ENAH RBM39 SPRED2 PDXK OLA1 ST3GAL3 FTH1 LDLRAD4 XRN2 DNM1 FTO
RPSA CPT1A ERI3 PTK2 NSRP1 ELF3 TOM1L2 RPL31 TNS3 ANK3 LRP10 MAPKAP1 SATB2 MBD5 CNKSR3 EIF2AK2 CDK12 ETV6 FRS2 EPN2 BSG PPP1R12B PDE4D FHIT TAF15
MLLT10 SMC1A RPL13A ACBD6 ZFAND3 KLF12 RAI14 PDXDC1 SERBP1 H2AZ2 SCFD1 RAP1B AKAP12 LAMB1 SLMAP GPRC5A SEPTIN9 GFPT1 PRKRIP1 PTPRA HAGH RANBP17 PLAUR ATP2B1 EFL1
PTPRM ZFHX3 PUS7 CCDC57 LDAH KHSRP TNPO3 USP25 YBX1 CA12 GAREM1 PPIB ENSA CYB5B EIF3A P3H4 TGFBI TLN1 KLHL42 VPS13D AGR2 KPNA3 NUDCD3 RNF217 ZMYM1
SIK3 RBFOX2 FNDC3A SGCE BRD3 URI1 TSC22D2 D2HGDH MUC5B RPS19 PLS1 CP SQSTM1 PLA2G4A SLCO3A1 ERN1 SNRNP200 LIMA1 SSH1 RBFOX3 NCOA2 SYAP1 ARID4B LGALS3BP PARD3
MAP3K20 PICALM AVL9 LGR4 NSUN6 SRRM2 GPATCH8 ARHGEF28 UNK CLU RACK1 SCMH1 CNTNAP3B ANKRD28 RBMS1 ASCC3 SYNE2 SPNS1 TNFRSF10B CDC42BPA FAR1 MSI2 MTA3 FOSL1 LOC102724023
TRAK1 RHBDF2 DNAAF9 FILIP1 NFIA FOXP1 ELP4 VPS54 PAPPA COG5 SEPTIN6 SREBF2 RIOK3 IGF1R SETBP1 THRB CALD1 TNPO1 GART CYBA ERC1 KAT6B GRAMD1A RREB1 SLC23A1
KCMF1 USP14 SINHCAF IGFBP3 NPAS2 PHLPP2 RPL4 MRPL13 EIF4G3 OSBPL1A BTAF1 RORA SON ARFGEF2 SPPL3 BTBD7 ARHGAP9 MDN1 CST1 KYNU FYCO1 ZMYM4 GATAD2B BDP1 KIF13A
AGFG1 KMT5B MBNL2 PLEKHM1 CACUL1 SNX29 ARHGAP32 THSD4 MED13L MVP CEP112 CLASP1 NUBPL FN1 PLCB1 REV1 KIF21A MTHFD1L RNF19A RABEP1 DOCK5 LRMDA ARL15 PRPSAP2 PLS3
NDUFAF2 KLF5 RPL23A CCDC91 HSP90B1 TMSB4X WWTR1 NBEAL1 ITGB5 IQCB1 SKIL PRPF8 ANXA4 PLEKHA1 MED13 DCTN2 RHBDD1 MACF1 CACNA1D TMOD3 ZZZ3 SYT17 JPT1 ABL1 TMEM165
VPS72 FAM107B MTFR1 RPS8 DAPK1 UBE3D MCU ADAR FSTL4 RERE CYRIB SUFU ARID1B MNAT1 SIL1 MLXIP ZC3HAV1 PRKAG1 SPATS2 UBL4A PPP1R9A PRKCSH RBM5 PDZD8 FANCI
MEF2A MAP4 ATP5MC2 ABCC3 GRAMD1B CLIP1 LTBP1 ZNF292 NRP1 STAU2 DHRS3 ATRN RABGAP1L ITFG1 SMG6 EHBP1 ABLIM1 ALDH3B1 SLC22A3 CAPZB CSGALNACT1 LAMA5 TRAPPC9 APP LIMCH1
TBC1D16 SPATS2L WDFY3 PURA GBE1 SLC39A10 RPS4X VEZT CKAP4 OPHN1 FBXL20 MAPK9 PTPRG NT5C2 THSD7A PKP4 LRRC23 RAB27B KLHDC10 CNNM2 CCDC12 MTCL2 UNC13B KHDC4 EML4
MAN2C1 PRTG LAPTM4A DDAH1 GNB5 PCDHB16 RAB3GAP2 ACTR2 PDE8A SND1 RSU1 ZMYM2 ABTB2 S100A4 SERINC3 PTGR1 BICC1 LRRK2 PARN CTSD SIPA1L1 GPCPD1 MAGI3 UACA MYO1B
TXNRD1 MTFMT GPHN RBM20 PUM2 TCF12 TOP1 CDC73 BMPR1B IWS1 MFGE8 GLIS3 GPD2 TFDP2 TTC28 ACSL3 ARFGEF3 BAZ2B EPC2 SIPA1L3 CBFA2T2 TARS1 PLEKHH2 GORASP2 FAF2
EVI5 DERA NFATC2IP SPRED1 PSEN1 TRIO PPP6R3 PHKB BICRAL FAM13B HM13 SLC35F3 SPAG9 CAMK1D PAFAH1B1 R3HDM1 RNF213 PLXNA2 DENND6A PCMTD1 COL4A3 SRGAP1 ATXN7 RABGAP1 TM4SF1
VRK1 SEPTIN11 ZBTB20 FGA SMC5 RRN3 BCAS1 PHF20 LETMD1 MGLL CUX1 HIBADH DCBLD2 CTSL UBE2D2 CNTN1 ZNF644 BCCIP SLC39A11 MAP7 AKT3 SNTB1 LSM14A GOLGA4 GLG1
IMMP2L TRA2A INTS4 DIAPH2 KDM4C TAOK1 HS2ST1 THADA WRN NINL MACROD2 MYO10 GNB1 CEP95 ZNF638 RBM6 BCAS3 STX8 RALGAPA2 TTC3 PCED1B TMC5 GCNT3 GOLM2 YWHAE

Gene list: A549 AG-490 1ΜM 24H
